Organism: Homo sapiens
Source: Enrichr library LINCS L1000 Chem Pert
Set type: genes differentially expressed after treatment with a drug or compound
Resource: https://clue.io/

Up-regulated or higher (135):
AAK1 AASS ABAT ABCA1 ABHD2 ACSBG1 ADAMTS7 AKR1B1 ALDOB ALX3 AMDHD2 AMZ2 ANKFY1 ANKRD12 APOE AQP1 ARHGAP28 ARHGAP33 ARHGAP35 ARID5B ARL4D ARMC9 ARRB2 ASGR2 ASXL2
ATP11A ATP2C1 ATP5F1D ATRX AZGP1P1 B3GALT1 BAG4 BAP1 BCLAF1 BIN2 BLTP1 BNC2 BRF2 BTG3 C11orf71 CA4 CACNA1I CACNG4 CACNG5 CALU CAPN10 CAPZA2 CARMIL1 CASKIN2 CASQ1
CCDC25 CCDC59 CCHCR1 CCL17 CCR9 CD44 CD81 CD84 CDC40 CDKN1C CELF3 CENPS CEP72 CEP76 CEP97 CHD7 CHD8 CHI3L1 CHMP1B CLN3 COLGALT2 COPZ2 CPNE3 CTRL CYLD
DERA DNAI2 DNASE1L1 DPM2 DRD1 DYNLT1 EIF4E2 EIF4EBP2 EN1 EP300 EPS8L1 ESR1 FAIM FGF5 GAS2 GLP2R GPR22 GTF2E2 H4C4 HADHA HDAC6 HEBP1 HEMK1 HLF HLTF
HNF4G HNRNPAB HNRNPH2 HNRNPL HOMER2 JPT2 KIF5C LAP3 MBNL1 NABP1 NOSIP NUDT21 P4HTM PAN2 PLXND1 PRCP PTK2B RADX RBMX REEP5 REX1BD SH3BP5 SLC35F6 SLC5A6 SMNDC1
SPAG7 STX1A SYNGR3 TMEM267 TOMM70 UBQLN2 URI1 USP14 UTP14A UTP25

Down-regulated or lower (53):
- AAGAB (alpha and gamma adaptin binding protein)
- ABR (ABR activator of RhoGEF and GTPase)
- AKAP13 (A-kinase anchoring protein 13)
- APRT (adenine phosphoribosyltransferase)
- ARHGEF18 (Rho/Rac guanine nucleotide exchange factor 18)
- C3 (complement C3)
- CADM4 (cell adhesion molecule 4)
- CALHM2 (calcium homeostasis modulator family member 2)
- CAPN9 (calpain 9)
- CDK7 (cyclin dependent kinase 7)
- COPS7B (COP9 signalosome subunit 7B)
- CPOX (coproporphyrinogen oxidase)
- DBI (diazepam binding inhibitor, acyl-CoA binding protein)
- DDR2 (discoidin domain receptor tyrosine kinase 2)
- DDX19A (DEAD-box helicase 19A)
- EDA2R (ectodysplasin A2 receptor)
- FZD9 (frizzled class receptor 9)
- GGCX (gamma-glutamyl carboxylase)
- GZMK (granzyme K)
- HESX1 (HESX homeobox 1)
- INTS9 (integrator complex subunit 9)
- JADE2 (jade family PHD finger 2)
- KCTD14 (potassium channel tetramerization domain containing 14)
- KRAS (KRas proto-oncogene, GTPase)
- KXD1 (KxDL motif containing 1)
- MAP2K2 (mitogen-activated protein kinase kinase 2)
- MEIS3P1 (Meis homeobox 3 pseudogene 1)
- MT1G (metallothionein 1G)
- MTMR7 (myotubularin related protein 7)
- NBR1 (NBR1 autophagy cargo receptor)
- NCR1 (natural cytotoxicity triggering receptor 1)
- NCR3 (natural cytotoxicity triggering receptor 3)
- NEU2 (neuraminidase 2)
- NPY (neuropeptide Y)
- NQO2 (N-ribosyldihydronicotinamide:quinone dehydrogenase 2)
- PFKL (phosphofructokinase, liver type)
- PIN1P1 (peptidylprolyl cis/trans isomerase, NIMA-interacting 1 pseudogene 1)
- PKLR (pyruvate kinase L/R)
- PPP1R14B (protein phosphatase 1 regulatory inhibitor subunit 14B)
- PTPRF (protein tyrosine phosphatase receptor type F)
- RFC2 (replication factor C subunit 2)
- RPL18 (ribosomal protein L18)
- SLC3A2 (solute carrier family 3 member 2)
- SRCAP (Snf2 related CREBBP activator protein)
- SSTR3 (somatostatin receptor 3)
- SULT1E1 (sulfotransferase family 1E member 1)
- TALDO1 (transaldolase 1)
- TANC2 (tetratricopeptide repeat, ankyrin repeat and coiled-coil containing 2)
- WNT7A (Wnt family member 7A)
- WSB2 (WD repeat and SOCS box containing 2)
- XK (X-linked Kx blood group antigen, Kell and VPS13A binding protein)
- YME1L1 (YME1 like 1 ATPase)
- ZNF821 (zinc finger protein 821)

Gene list: CPC013 HEPG2 6H-s1130-10.0
